Set: CPC005 A375 24H-leucine enkephalin-10.0
Species: Homo sapiens
Database: Enrichr library LINCS L1000 Chem Pert
Set type: genes differentially expressed after treatment with a drug or compound
Resource: https://clue.io/

Up-regulated or higher (54):
- AKR1A1 (aldo-keto reductase family 1 member A1)
- EXOSC4 (exosome component 4)
- PYCR1 (pyrroline-5-carboxylate reductase 1)
- INF2 (inverted formin 2)
- CCL17 (C-C motif chemokine ligand 17)
- ZNHIT6 (zinc finger HIT-type containing 6)
- DHRS9 (dehydrogenase/reductase 9)
- AASS (aminoadipate-semialdehyde synthase)
- CBX3 (chromobox 3)
- GTPBP1 (GTP binding protein 1)
- ZRSR2 (zinc finger CCCH-type, RNA binding motif and serine/arginine rich 2)
- FSD1 (fibronectin type III and SPRY domain containing 1)
- ASGR2 (asialoglycoprotein receptor 2)
- C6orf62 (chromosome 6 open reading frame 62)
- BRD3OS (BRD3 opposite strand)
- ZNHIT1 (zinc finger HIT-type containing 1)
- ZNHIT2 (zinc finger HIT-type containing 2)
- ZNF79 (zinc finger protein 79)
- AMD1 (adenosylmethionine decarboxylase 1)
- DNMT1 (DNA methyltransferase 1)
- ALG12 (ALG12 alpha-1,6-mannosyltransferase)
- ACSL1 (acyl-CoA synthetase long chain family member 1)
- APOC4 (apolipoprotein C4)
- AKIRIN2-AS1
- SFRP1 (secreted frizzled related protein 1)
- CNOT4 (CCR4-NOT transcription complex subunit 4)
- ZNF787 (zinc finger protein 787)
- IL5RA (interleukin 5 receptor subunit alpha)
- RTN3 (reticulon 3)
- FLJ42627 (uncharacterized LOC645644)
- RNF167 (ring finger protein 167)
- RPL3 (ribosomal protein L3)
- CTRL (chymotrypsin like)
- ING1 (inhibitor of growth family member 1)
- YME1L1 (YME1 like 1 ATPase)
- ABCA4 (ATP binding cassette subfamily A member 4)
- ABCB6 (ATP binding cassette subfamily B member 6 (LAN blood group))
- ASB4 (ankyrin repeat and SOCS box containing 4)
- BRCA2 (BRCA2 DNA repair associated)
- RBKS (ribokinase)
- MAP2K7 (mitogen-activated protein kinase kinase 7)
- DYNLT3 (dynein light chain Tctex-type 3)
- DBI (diazepam binding inhibitor, acyl-CoA binding protein)
- RELB (RELB proto-oncogene, NF-kB subunit)
- ZNHIT3 (zinc finger HIT-type containing 3)
- IQSEC3 (IQ motif and Sec7 domain ArfGEF 3)
- KBTBD11 (kelch repeat and BTB domain containing 11)
- ITGB1BP1 (integrin subunit beta 1 binding protein 1)
- DCAF8 (DDB1 and CUL4 associated factor 8)
- PKLR (pyruvate kinase L/R)
- CDC14A (cell division cycle 14A)
- NOP14-AS1 (NOP14 antisense RNA 1)
- ZNF783 (zinc finger protein 783)
- REEP4 (receptor accessory protein 4)

Down-regulated or lower (37):
ADRB3, ADSL, AGL, AP1M2, ATRAID, ATXN10, BEX4, BMAL1, BTC, CALY, CASP1, CAT, CD47, CD93, CDH2, CDK1, CFLAR, CHEK1, DLEC1, DPY19L2P2, ESS2, KCND3, KCTD14, KIF18B, LDHC,
MAST2, NOC2L, NUBP2, NXT1, OXCT1, PIN1P1, PTPRC, RPAP1, SRCAP, TCF21, ZNF287, ZNF821
